Organism: Homo sapiens
Source: Enrichr library RNA-Seq Disease Gene and Drug Signatures from GEO
Set type: genes differentially expressed between conditions of a GEO RNA-seq study
Resource: http://www.ncbi.nlm.nih.gov/geo/

Up-regulated or higher (498):
PRSS8, MTRNR2L8, HID1, VPS33A, RFX5, GAB2, DAD1, HNRNPUL1, ULK1, GSTO1, ZBTB4, TMPRSS13, CH507-42P11, CTSD, TNS1, LGALS8, BSG, SLC60A2, RGL2, SRRM1, BAG6, MAP3K9, DDR1, CDKN1A, GREB1,
KDM6B, STAG3L3, ABCC5, RMDN3, LENG8, NUMA1, VPS51, HIF1AN, LAPTM4A, MSMO1, MT-CO2, NEU1, STX3, TRIM37, VGLL4, HIGD2A, DYRK1B, LRRC75A, ABCA2, ULK3, DDIT4, BCL2L1, ECE1, CANT1, PFKM,
CAPN15, RPS20, ARF5, TPM1, SUGP2, MT-CYB, SLC48A1, PIK3R2, PSME1, HLA-C, HDGF, BCL7A, HSPA1A, WBP2, JUNB, ANKRD11, CBFA2T3, BHLHE40, RPL6, TAOK2, RPL29, TAPBP, TBC1D9, SCRIB, AGO2,
MTRNR2L12, NRP1, RET, JPT1, TMEM229B, PLOD3, TRIM16, ANXA6, RMND5A, MT-CO1, PPM1H, MIDN, AL513122, MYH14, JSRP1, GAA, TOB1, MOSPD2, KDM4A, ZNHIT1, ZNF219, DERL1, SND1, ENTPD4, SPTAN1,
HOOK2, CELSR2, CA12, RPL18, FTH1, CD63, EPB41L1, CDIPT, MKNK2, CTDSP2, EZR, CXXC5, GTF2IP1, MLF2, BCL2L2, RPL12, GTF2IP4, SLC7A5, EMP2, ZNF785, UBE2Z, TDRKH, RPL41, AVL9, AMMECR1,
KCNK6, PIP5K1C, PRSS22, TPM4, THSD4, MT-ATP6, MPZL2, CDC42, ZBTB7A, RAB5B, CH507-9B2, GDF15, ATP6V0E1, RP11-192H23, ATP5IF1, NFKBIA, CDH1, NBPF15, IER3, GIGYF1, RPS19, PPDPF, TRPM4, HELZ2, LUC7L3,
JARID2, CUX1, OSGIN1, MDK, MAN2C1, RPS15, GOLGA3, SQSTM1, C1QTNF6, FLYWCH1, GRIPAP1, JUP, TSPYL2, NRSN1, HMGA1, TMEM164, SNRNP70, ANKHD1-EIF4EBP3, FLNA, CHPF, DDX5, MT-CO3, DHCR7, MEMO1, FURIN,
XBP1, EEF1A2, ESR1, CEP170B, PTMS, TMEM64, FBXL16, PTGFRN, BTG2, FADS3, MBOAT7, DSTYK, PSAP, ZNFX1, SH3GLB2, ACBD5, PSKH1, FAM219B, EEF2, KRT80, SLC12A9, EIF5AL1, TBC1D2B, TNFAIP1, RPS28,
PIK3R3, FKBP8, CNTROB, INF2, PNRC2, NCKAP5L, SPINT2, MINK1, EGR3, GMFB, CMIP, MXD4, MYO18A, RTL8C, BCAS4, CELSR1, SAMD4A, HMOX1, EPPK1, ZNRF1, PFKP, NDUFB2, SMOX, RABGAP1, PABPC1L,
RUBCN, SMARCA4, BAZ2A, DOK7, TRIM56, NPDC1, PAK4, WWC1, IFI6, SBF1, MT-ND3, NHERF1, FDFT1, PRRT3, ZER1, PPP1R13B, LDLR, SEMA4C, KCTD21, FXR2, ISG20, ATP11A, EEF1G, MGAT2, SCML1,
IGHVII-30-43, UBQLN4, RPS7, CRTAP, PRSS23, BCL9L, STMN3, SRSF5, PDE4DIP, PLLP, SCN1B, NAP1L4, PIKFYVE, EPN1, RSRP1, TRUB2, POM121, NCOR2, KIF3C, STX6, RTL8B, SUDS3, P4HB, ACADVL, MRPS21,
EVL, EHD1, PXN, SEZ6L2, RPS9, AL589743, CACNG4, TPRG1L, MPRIP, AC010970, STMN1, MTCL2, C6orf62, SH3BP5, BBLN, NOP53, WWC3, SERBP1, ORAI2, RPL13, DNAJB6, RPL18A, ENSA, ENTREP3, CYP24A1,
ABCA3, YPEL5, STK10, AC104534, LIMK1, RP11-206L10, DIAPH1, ARPC1B, TCEAL4, PDLIM7, RP11-73M18, GNG5, MIF, LAMA5, CNOT6, SMARCD2, GNAI2, DGKZ, EIF3C, MAVS, SETD3, RPL13A, PDCD4, FASN, ZDHHC9,
SMARCD1, MLPH, LAMC1, RPL24, BDKRB2, NQO1, LASP1, NAGK, FEZ2, SEMA3B, DNPH1, ZNF789, TRAPPC14, PLCD3, UBE2V1, MTATP6P1, CROT, FTL, FAM222B, APLP2, QPRT, KRT8, CSNK1D, RP11-408P14, NDUFC2,
PABPN1, POLG, POM121C, LONRF2, SREBF2, DNAJC30, SCAMP2, PHLDA1, PROM2, RPL35A, TBC1D13, NR1H2, OXSR1, BAHD1, MT-ND2, NACC1, BLCAP, H2BC21, ATN1, CIC, ANXA3, RPS3, LRCH4, DBN1, LONRF1,
NACC2, FLNB, ARL6IP4, RIOX1, FOSL2, ID3, LITAF, RP11-295K3, NRBP1, MOAP1, FAM3C, RPL22L1, NME1-NME2, ANKRD52, ABCC3, ARHGDIA, AGPAT3, TMEM120B, INO80B, RAPGEFL1, MYH9, BSDC1, WSB2, PTGES, PREX1,
DDAH2, RPL13P12, LPCAT1, SULT1A1, PLEC, ANP32A, SPRYD4, TSPYL1, KRT19, CTTN, ZCCHC3, UCP2, FHL2, STX16, RP11-673C5, ZNF587, H2AC19, GPHRA, ITGA3, DDAH1, FHOD1, QSOX1, HIPK3, MAN2B1, SPINT1,
TUBA1A, PPP1R12C, SLC25A6, RHOB, PBX2, RGPD5, LDAF1, VCL, TFF1, RHOC, CUEDC1, KDM4B, JUND, CDK18, DLG5, SOX4, SMN1, MT-ND6, BAX, G6PD, CERS2, TCF25, EEIG1, CERCAM, TNFRSF12A,
AF011889, NAB2, COL18A1, RPL10, MYD88, OAZ1, DPP9, BCL2L11, NDUFA13, ALOXE3, ZNF3, SLC3A2, ISG15, SNX12, FAM234A, IRF9, IER5L, CEMIP2, MXD1, B4GALT1, MGRN1, CGN, CLN8, SPIRE1, PIEZO1,
TRIOBP, DRAP1, GLRX5, MCFD2, PRAG1, MTRNR2L4, RAPGEF1, ABCG1, PBXIP1, AP2A1, RPS23, ZC3H18, BASP1, HSPB8, GOLGA4, UBE2H, FADS1, JUN, SKI, SIN3B, PLBD2, VMP1, TMEM256-PLSCR3

Down-regulated or lower (498):
ABCE1, ABITRAM, ACAP2, ACLY, ACSL1, ACTB, ACTG1, ACTR2, ADAMTS19, ADNP, AGPAT5, AIMP2, AKAP9, AKT1, ALDOA, AMIGO2, ANAPC5, ANKHD1, ANKRD17, ANLN, AP1G1, AP2B1, AP2M1, APPBP2, AQP3,
ARF1, ARHGAP32, ARL6IP1, ARPP19, ATAD2, ATIC, ATP1A1, ATP2A3, ATP5F1B, ATP5F1E, ATP6V1C1, ATXN7L3B, AURKA, AZIN1, BAMBI, BAZ1B, BCAS2, BCLAF1, BCR, BIRC6, BLOC1S6, BLTP2, BLTP3A, BOD1, BPTF,
BRI3BP, BRIP1, BZW1, BZW2, CAD, CALM1, CALM2, CAMSAP2, CAND1, CANX, CAPRIN1, CBFB, CBX3, CBX5, CCDC47, CCDC6, CCNA2, CCNB1, CCND1, CCT3, CCT4, CCT5, CCT6A, CCT7, CCT8,
CD24, CDC42BPB, CDK4, CENPB, CENPF, CERS6, CHD4, CKAP5, CLDN3, CLDN4, CLDN7, CLPTM1L, CLTC, CMTM4, CNBP, CNOT1, COBLL1, COPB2, COX7C, CPNE3, CREBZF, CRIP2, CS, CSDE1, CSE1L,
CTDSPL2, CTNNA1, CTNNB1, CYCS, CYP1B1, CYP51A1, DCP2, DCPH1, DDB1, DDX21, DDX23, DDX39B, DDX6, DEK, DENR, DHCR24, DHFR, DHX9, DICER1, DKK1, DNAJB2, DNMT1, DSG2, DSP, DYNC1H1,
ECT2, EEF1A1, EEIG2, EIF2A, EIF2S1, EIF3B, EIF3CL, EIF3D, EIF4A1, EIF4G1, EIF4G2, EIF4H, EIF5, EIF5A, ENAH, ENO1, EPRS1, ERI1, ERMP1, EXOC5, FANCI, FEN1, FN1, FUS, G3BP1,
GALNT2, GANAB, GAPDH, GATAD2A, GCH1, GCN1, GDI2, GFRA1, GLUL, GNA13, GNAS, GNB1, GNB2, GNPNAT1, GPD2, GSE1, GSPT1, H2AZ1, H3-3B, HACD3, HDLBP, HECTD1, HIF1A, HIPK1, HMCN1,
HMGB1, HMGN1, HMGN2, HNRNPA1, HNRNPA2B1, HNRNPA3, HNRNPAB, HNRNPC, HNRNPF, HNRNPH1, HNRNPH3, HNRNPK, HNRNPL, HNRNPR, HSP90AA1, HSP90AB1, HSPA1B, HSPA8, HSPA9, HSPB1, HSPD1, HUWE1, IARS1, IDH2, ILF2,
ILF3, IMP3, IMPDH2, INTS2, IPO7, IREB2, IRS1, ISOC1, ITGB1, JMJD8, KARS1, KDELR2, KDM2A, KHDRBS1, KIF14, KPNB1, KTN1, LARP1, LARP4B, LDHA, LMNB1, LPGAT1, LRPPRC, LRRC59, LYPD6,
MAL2, MAP2K2, MAPK6, MATR3, MAZ, MCL1, MCM2, MCM3, MCM3AP, MCM4, MCM6, MCM7, MDM2, MED13, MET, MFN2, MIB1, MKI67, MLEC, MOB1A, MORF4L1, MORF4L2, MPZL3, MSH6, MSRB2,
MT-ND4L, MT-ND5, MTCH2, MTHFD1, MTMR4, MYBL2, MYL12A, MYL12B, MYO1B, NAA50, NBN, NCAPD2, NCBP2, NCKAP1, NCOA3, NEDD8, NEK6, NET1, NETO2, NMD3, NOL11, NOLC1, NOMO1, NOMO2, NONO,
NOTCH2, NOTCH3, NPM1, NR3C1, NRAS, NUCKS1, NUCLEOLIN, NUDT21, NUFIP2, NUP107, NUP160, NUP188, NUP205, ODC1, PA2G4, PABIR2, PABPC1, PAICS, PAK2, PANK3, PAPOLA, PCBP1, PCBP2, PCNA, PDHA1,
PDIA3, PDIA6, PDS5A, PDXK, PFN1, PGAM5, PGK1, PHB1, PHIP, PICALM, PKP1, PLEKHB2, PNPO, POLR2G, PPA1, PPIA, PPP1R15B, PPP4R3A, PPP6R3, PRELID3B, PRKAB2, PRKDC, PRLR, PRMT1, PRPF8,
PRRC2C, PSMC3, PSMC5, PSMC6, PSMD2, PSMD4, PSMD6, PSMD7, PTBP1, PTGES3, PTMA, PTP4A1, PTPN9, PUF60, PUM2, QARS, RAB10, RAB1A, RAB1B, RAB31, RAB6A, RACGAP1, RACK1, RAD21, RAD23B,
RAN, RBBP4, RBMX, RCN2, RDX, REEP5, RFWD3, RPL14, RPL15, RPL22, RPL23A, RPL27, RPL3, RPL36AL, RPL37, RPL5, RPL7A, RPL7L1, RPL8, RPLP0, RPLP1, RPN2, RPS14, RPS18, RPS2,
RPS21, RPS27, RPS3A, RPS5, RPS6, RPS6KB1, RRM2B, RRP1B, SAR1A, SCD, SCRN1, SCYL2, SDC1, SEC61A1, SEC63, SEMA3C, SET, SF3B1, SF3B2, SF3B3, SFPQ, SIKE1, SKA2, SLC1A5, SLC25A5,
SLC2A1, SLC38A1, SLC39A6, SLC7A2, SMC1A, SMC2, SMC4, SMG1, SMN2, SNRNP200, SNRPA1, SON, SP1, SPPL2A, SPTSSA, SRA1, SRP72, SRP9, SRPRA, SRRM2, SRSF1, SRSF2, SRSF3, SRSF6, SRSF7,
SSU72, SSX2IP, STAG2, STIP1, STT3B, SULF2, SUPT16H, SUPT4H1, SYNCRIP, SYNE2, SYPL1, SYTL2, TDG, TFDP1, TFRC, THBS1, THOC2, TMED10, TMEM245, TMPO, TOMM40, TOP1, TOP2A, TOP2B, TOPBP1,
TPD52L2, TPI1, TPM3, TPR, TPT1, TPX2, TRA2B, TRIM28, TRIM33, TRPM7, TSEN15, TTF2, TUBA1B, TUBA1C, TUBB, TUBB4B, TXNDC5, TXNRD1, UBB, UBC, UBE2D3, UBE3A, UBFD1, UBR5, UBTF,
UHMK1, UQCRC2, USP32, USP34, USP9X, VAPB, VAT1, VCP, VPS35, WARS1, XPO1, XPOT, XRCC5, XRCC6, YME1L1, YWHAE, YWHAG, YWHAQ, YWHAZ, YY1, ZFYVE21, ZNF207, ZNF664

Set: SRA MCF7 knockdown GSE52385
Study: GSE52385
